# Kasugamycin

Organism: Homo sapiens
Source: Enrichr library LINCS L1000 Chem Pert Consensus Sigs
Set type: genes differentially expressed after treatment with a drug or compound
Resource: https://maayanlab.cloud/sigcom-lincs/#/Download

Up-regulated or higher (245):
ADA2, ADAM28, ADGRE1, AGR2, AHNAK, AKR1B10, AKR1C1, AKR1C2, AKR1C3, ALAS2, ALB, ALOX5, ALOX5AP, AOC1, ATP11B, ATP6V0C, ATP8A1, BCL2, BCL3, BEX1, BHMT2, BLNK, BLVRB, BMP7, CA2,
CAB39, CADM1, CAMK2N1, CAPZB, CARMIL1, CCDC86, CCR2, CD200, CD27, CD52, CD9, CDC16, CEBPZ, CHGB, CHMP6, CHP1, CHPT1, CHST15, CLCA2, CLCN3, CNOT4, COPS7A, COQ8A, COTL1, CPVL,
CSGALNACT1, CUL3, CUX1, CX3CR1, CXCL10, CXCL9, CYB561, CYP3A5, DDX60, DEFA5, DLC1, DSP, DUOX2, DUSP5, EFHD1, ELF3, ELOVL2, ELP1, EMP3, ENTPD4, EPB41L3, ERAP2, ESR1, ETV1, F5,
FCER1A, FCHO1, FEZ2, FLRT3, FOXF1, FOXF2, FXYD3, FXYD5, G6PD, GAS6, GJA1, GLDC, GNG4, GPM6B, GSTA1, GYPC, HDAC9, HERC6, HMG20B, HOXB2, ID1, ID4, IFI44L, IFNAR1, IL13RA2,
IL27RA, IL32, INAVA, ING2, INPP5F, IRF8, ITGA6, ITGAE, JCHAIN, KAT6B, KAZN, KLF10, KLF4, KLF6, KLF9, KLK10, KRT14, KRT19, KRT5, KRT7, LAMC1, LAMP3, LCK, LEF1, LGALS3BP,
LTBP1, LUM, MAGEA1, MAGEA11, MAGEA4, MAP4K4, MBOAT2, MCF2L, MICAL2, MLF1, MME, MPDZ, MRPS12, MRPS16, MS4A6A, MUC1, MYB, NAT1, NDNF, NEBL, NEDD9, NEFH, NELL2, NOLC1, NPTX2,
NUDT4, ODC1, OFD1, OPN3, P2RY14, PALLD, PCOLCE, PDCD6, PDZK1, PDZK1IP1, PERP, PFN2, PIEZO2, PKIA, PLA2G2A, PLCL2, POU2AF1, PPP1CA, PRKAR2B, PRKCA, PRNP, PSCA, PSIP1, PSMB4, PSMB8,
PSMB9, PTPN2, PTPRE, QPCT, RAB11FIP1, RAB5C, RAB5IF, RALGDS, RAMP3, RAPGEF2, RARA, RBM47, RETREG1, RIMS3, RRP12, S100A10, S100A7, S100A8, SCRG1, SCYL3, SERPINA1, SFN, SGK1, SH3TC1, SLC16A4,
SLC35A3, SLC47A1, SLPI, SMC6, SORBS2, SPATS2L, SPCS3, SPEN, SPOCK2, STUB1, SUB1, SUGCT, SUSD6, SYNM, TAGLN2, TARBP1, TAX1BP3, TBL1X, TBX2, TF, TFAP2C, TGM1, TIAM1, TICAM1, TM9SF3,
TMEM176B, TMOD1, TNS3, TPD52L1, TRAPPC3, TRIOBP, TRPV2, TUFT1, U2AF1, UBE2H, UCHL1, USP7, VAV3, VEZF1, VIM, VOPP1, WFDC1, WNT5A, ZFP36L2, ZKSCAN1

Down-regulated or lower (241):
ABCC3, ABHD6, ACAT1, ADIPOQ, ADM, AGTR1, ALDH6A1, AMDHD2, ANG, ANGPTL4, ARCN1, ARHGAP26, BAD, BCAT1, BCHE, BCL2A1, BPIFA1, C2CD2, CALR, CAMLG, CAPN6, CAST, CAV1, CCN1, CCNA1,
CCNB1, CCNB2, CD164, CD58, CD81, CDC20, CDCA4, CDH3, CELF1, CHKA, CHL1, CIB1, CITED2, CLEC5A, CNDP2, COL5A2, COLEC12, CPB1, CSTA, CTDSPL, CXCL12, CXCL14, CXCL5, CXCL8, CYB5A,
DCLK1, DENND1A, DHCR24, DIRAS3, DLAT, DLGAP5, DNMT3A, DYNC1LI1, ECHDC1, EIF3E, EIF5, EMX2, ENPP2, ENY2, EPHA4, EPHB2, ERO1A, F3, FABP4, FABP5, FAH, FAM13A, FCGR3B, FERMT2, FGF13,
FLRT2, FMO2, FZD4, G0S2, GAS1, GATM, GLI2, GLI3, GLUL, GNG12, GOLT1B, GPNMB, GPR153, GPR37, GSTZ1, HOPX, HPGD, HS3ST2, HSPA6, HSPH1, IARS2, ICAM2, IDS, IFRD2, IFT25,
IGLL1, IKZF1, IL18, ISOC1, ITGAV, ITM2A, KCTD12, KDM3A, KDM5B, KIF20A, KIT, KLHL21, LAMB2, LAPTM5, LDB2, LGR4, LHX2, LMO3, LOX, MAP3K4, MCOLN1, MGLL, MMD, MN1, MOAP1,
MRE11, MRPS30, MT1M, MTHFD1, MYH11, MYL6B, MYO5C, NCAM1, NETO2, NGRN, NKX2-2, NME1, NNAT, NPEPL1, NPRL2, NPY1R, NRGN, NRN1, NSMAF, NTRK2, NUPR1, NUSAP1, OGN, OLFML2B, OXA1L,
OXTR, P4HTM, PARD3, PCSK1, PDE2A, PLA2G4A, PLAAT3, PLIN2, PLOD2, PLS1, PLS3, PLSCR4, PMM2, PNMA1, POGLUT2, POLR1D, POLR2K, PON3, PPARG, PRC1, PSPC1, RALA, RAMP1, RBP1, RCN1,
RCOR1, RGL1, RGS16, RNF144A, RORA, RUNX1T1, SAT1, SCD, SCGB1D2, SDC2, SELENOP, SELENOW, SFRP4, SH3BGRL, SLC1A1, SLC29A1, SLC5A6, SLC6A14, SLC75A1, SNX11, SOD2, SPART, SPIN1, SPOCK1, SPON2,
SPRY2, SRPX, SRPX2, STAP2, STK32B, STK39, SWAP70, TAC1, TBC1D16, TBC1D9B, TBX1, TCEAL9, TCIM, TFF3, TFPI, TGIF1, THAP11, THBS4, THYN1, TIMM22, TIMM9, TMEM135, TMEM45A, TMEM63A, TNFAIP6,
TPD52L2, TTK, TXNL1, TYROBP, UBR7, UPK1B, VWF, WASF1, WLS, WSB1, WSB2, WT1, ZBTB16, ZBTB20, ZFP36L1, ZNF264
